Organism: Mus musculus
Source: Enrichr library RNAseq Automatic GEO Signatures Mouse
Set type: genes differentially expressed between conditions of a GEO RNA-seq study

Up-regulated or higher (249):
Myl4 Slc6a8 Pcp2 Zfa-ps Lonp2 Rab39a Kcna3 Bhlhe41 Ctnnal1 Pou2f2 Stard3nl Dcbld1 Rnf145 Vps39 Hmgcs1 Zbed6 Atg12 Phf19 Spns3 Camsap1 Runx3 Nprl3 Ikzf1 Tigd2 Itgb3
Susd3 Klhl2 Gfpt1 Lig4 Hip1r Rpgrip1l Ndrg1 Slamf7 Il4ra Tmed8 Ccr9 Golm2 Map7d1 4930431P19Rik Pik3r6 Hnrnpr Gm18014 Casp6 Rasgrf2 Slc39a13 Tctn1 Klhl15 Rmi1 Iqcb1 Cep170b
Pde7a Arpc5l Slc25a10 Bcl6 Creb3 Map4k5 Myo5a Apoo Lpp Dmtf1 Pklr Herpud2 Fat1 Add3 Khnyn Pram1 BC037034 Zbtb4 Icam5 Pdlim2 Golim4 Cblb Rassf5 Atf7ip Cers4
Trim36 Muc5b Tns2 Caprin2 Satb1 Itgal Rin3 Gyg1 Rab3d Sugp2 Tle2 Cops4 Nol4l Arpp21 Ncf1 Impa1 Rnf11 Atp8b4 Msmo1 Ect2 Agrn Rcsd1 Gpsm1 Lrba Elf1
Ppp1r3b Mylip Prkag2 Stap1 Lrig1 Cpsf6 Dnah11 Mob3a Agfg2 Fto Rgs1 Fdft1 Grap2 H2-Q10 Sdr42e1 Stat1 Slc14a2 Rel Kcnt2 Notch1 Ern1 Plekhg1 C2cd3 Rgs7bp Rhbdd2
Kif21b Ebf1 Rgs2 Fam174a Pias3 Ppm1b Zxdc Zfp608 Dcun1d1 Slc25a26 Ggct Stk17b Dock8 Adcy9 Zfp354c Sp100 Slc25a40 Cacfd1 Zfp68 Sla2 Pik3r2 Gpr18 Adck2 Rhobtb2 Ankrd50
Niban2 Mxd4 Hhex Slc9a7 Socs5 Rab36 4930523C07Rik Lax1 St8sia4 Limd2 Snx29 Ero1b Pnkd Dnmbp Fbxo44 Abi3 Itgb7 N4bp2l2 Prr29 Peli1 Gopc Fgd3 Ptpn13 Nfic Sema3g
Sphk2 Ldhd Dld Mfsd6l Ttc28 Fam72a Map3k14 Slain1 Tsen2 Ing2 Tpm1 Ahsa2 Maml3 Krabd3 Mvb12b Arap2 Cebpg Gsn Tfeb Ptk2b Antxr2 Lamb1 Snrk Plekhm1 Plekha2 Nucb2
P2ry10 Ggnbp2 Arhgef18 Csrnp2 Map3k12 Zfp512b Agpat3 Rfc5 Snx25 Col11a2 Azin2 Ncor2 Inava Tmem243 Sgpp1 Gm19026 Gabpb1 Prdm8 Elfn1 Atp2b4 L3mbtl3 Slc2a6 Evi5l Pex11g Gcnt1
Pstpip1 Sir2l1 Spock2 Arrb1 Dnpep Sys1 Syngap1 Iqce Mybpc1 Sos1 Lyst Zbtb1 Clcn3 Atxn7l2 Ift22 Trim66 Mgat4a Gp5 Ssx2ip Tnfaip8 Neurl1b Egfl7 Cdkn2c

Down-regulated or lower (250):
Arhgap9, Ppm1f, Ang, Spry4, Timm8a1, 6030458C11Rik, Zfp980, Tkfc, Armcx4, Nhp2, Slc17a9, Angptl2, Camkk1, Zfp282, Elovl6, Nbn, Pnp, Tdrd7, Fam43a, Frmd6, Prkca, Coro1b, Gm7278, Acsl1, Esr1,
RP24-560O24.2, Iqgap3, Gnb4, Ncf2, Tipin, Hmgn1, Casp7, Rpl9, Impdh1, Rps8, Egr1, Rpl7a, Xpo5, Rbm28, Edaradd, Lgals9, Pml, Rps3a1, Dlx1, Nfkbid, Lfng, Pitpnm1, Tnfrsf18, Ric8b, Runx1,
Rpl10a, Ndufa12-ps, Mybl2, Xkr7, Dusp6, Rpl38, Mrc1, Ifnlr1, Zfp978, Dgka, Fam133b, Sema4b, Plscr1, Wdr11, Gas2l3, Gpbp1l1, Rpl7, Sdhaf2, Gm27026, Eif2b4, Enc1, Appbp2, Tmtc3, Rpl17, Jhy,
Plcg1, Rps19, H2bc4, Fam111a, Irs1, Tpm3, Adgrg3, Gm9794, Gvin4, Paqr5, Polm, Ankrd33b, Rpl15, Frmd4a, Gm10384, Ostf1, RP23-281F13.1, Tnnt2, Tbrg1, Imp3, Rras2, Trak2, Cecr2, Tyms, Amph,
Zscan12, Hs3st3b1, Tars2, Nap1l4, Med13l, Zfp947, Cnn2, Rinl, Lnx2, Rpl26, Dlg2, Cabp4, Il7r, Zscan20, Parp16, Gnl3, Gmfg, Spry1, Max, Rpl37rt, Scp2, Srfbp1, Eif3k, Ybx3, Tmem138,
Irf4, Chd7, Rsu1, Fdx2, Tal1, A430005L14Rik, Lhx2, Sox15, Ccnb1, Mpi, Rrp7a, Prdx6, Pgcka1, Pip4p1, Ier3, Inpp5d, Arpc5, Celsr1, H2bc24, Skp2, Fastkd3, Slco4a1, Ehd2, Melk, Irag2,
Pik3ip1, Prkch, Cyb5r1, Bet1l, Ftl1, Sult6b1, Acp6, Lrrn4, Tcirg1, Baz1a, Rhebl1, Plekho2, Trp53, Atp5mf, Rpl23, Igll1, Gm10076, Blvrb, Dna2, Rapgef3, Megf10, Rpl37, Iqcg, Rpl36, Ints9,
Hycc2, Fbxo7, Lef1, Thbd, Fhip2a, Gfus, Pim1, Rmnd5b, Rps28, Dnajb13, Pdcd6, Zfp979, Mrps34, Snx5, Lhpp, Rpl37a, Tk1, Myc, Dtymk, Hes5, Tarbp1, Top3b, Ddc, Rps17, Cyb561a3,
Pkn3, Lratd2, Gm15280, Txnrd1, Osgep, Ptpn7, Anks1, Helq, Apobec4, Socs2, Inka1, Pde8a, Cyp4f16, Ap1ar, Pon3, Dcaf12, Prx, Mrpl52, Polk, Snx2, Pidd1, Cmtr2, Cnot8, Prkab1, Fancb,
Bcl2l1, Pdrg1, Clec2d, Rps27, Plpbp, Tcam1, Gpr152, Sae1, Tnfaip3, Tas1r1, Hus1, Ankrd28, Dpp4, Trim16, Gna15, Hirip3, Mrps25, Rack1, Serhl, Epb41l4b, Sumo1, Vamp5, Arhgef39, Pimreg, Junb

Set: Feedforward Myc Lineage-Specific Housekeeping GSE125493 1
Study: GSE125493
